LJP005 MDAMB231 3H-withaferin-a-10
Homo sapiens, Enrichr library LINCS L1000 Chem Pert

Set type: genes differentially expressed after treatment with a drug or compound
Resource: https://clue.io/

Up-regulated or higher (61):
- AGR2 (anterior gradient 2, protein disulphide isomerase family member)
- ARC (activity regulated cytoskeleton associated protein)
- ASNS (asparagine synthetase (glutamine-hydrolyzing))
- ATF3 (activating transcription factor 3)
- BASP1 (brain abundant membrane attached signal protein 1)
- BTG2 (BTG anti-proliferation factor 2)
- CEBPB (CCAAT enhancer binding protein beta)
- CENPE (centromere protein E)
- DDIT3 (DNA damage inducible transcript 3)
- DNAJB1 (DnaJ heat shock protein family (Hsp40) member B1)
- DUSP1 (dual specificity phosphatase 1)
- DUSP2 (dual specificity phosphatase 2)
- DUSP5 (dual specificity phosphatase 5)
- EGR1 (early growth response 1)
- EGR3 (early growth response 3)
- FABP4 (fatty acid binding protein 4)
- FHL1 (four and a half LIM domains 1)
- FOS (Fos proto-oncogene, AP-1 transcription factor subunit)
- FOSB (FosB proto-oncogene, AP-1 transcription factor subunit)
- GADD45A (growth arrest and DNA damage inducible alpha)
- GDF15 (growth differentiation factor 15)
- GEM (GTP binding protein overexpressed in skeletal muscle)
- GOLM1 (golgi membrane protein 1)
- GPER1 (G protein-coupled estrogen receptor 1)
- H2BC8 (H2B clustered histone 8)
- HBB (hemoglobin subunit beta)
- HMGCS1 (3-hydroxy-3-methylglutaryl-CoA synthase 1)
- HMOX1 (heme oxygenase 1)
- HOXA10 (homeobox A10)
- HSPA1A (heat shock protein family A (Hsp70) member 1A)
- HSPA6 (heat shock protein family A (Hsp70) member 6)
- HSPA8 (heat shock protein family A (Hsp70) member 8)
- HSPH1 (heat shock protein family H (Hsp110) member 1)
- IER2 (immediate early response 2)
- JUN (Jun proto-oncogene, AP-1 transcription factor subunit)
- JUNB (JunB proto-oncogene, AP-1 transcription factor subunit)
- KIF14 (kinesin family member 14)
- KLF2 (KLF transcription factor 2)
- KLF4 (KLF transcription factor 4)
- MCL1 (MCL1 apoptosis regulator, BCL2 family member)
- MSMO1 (methylsterol monooxygenase 1)
- NR4A1 (nuclear receptor subfamily 4 group A member 1)
- NRIP1 (nuclear receptor interacting protein 1)
- PLPP3 (phospholipid phosphatase 3)
- PRF1 (perforin 1)
- PROM1 (prominin 1)
- RGS2 (regulator of G protein signaling 2)
- RHOB (ras homolog family member B)
- RNH1 (ribonuclease/angiogenin inhibitor 1)
- S100A8 (S100 calcium binding protein A8)
- S100A9 (S100 calcium binding protein A9)
- SEMA6A (semaphorin 6A)
- SFRP4 (secreted frizzled related protein 4)
- SOX9 (SRY-box transcription factor 9)
- SRSF7 (serine and arginine rich splicing factor 7)
- TMSB15A (thymosin beta 15A)
- TRBC1 (T cell receptor beta constant 1)
- TRIB1 (tribbles pseudokinase 1)
- ZFP36 (ZFP36 zinc finger CCCH-type)
- ZNF12 (zinc finger protein 12)
- ZNF586 (zinc finger protein 586)

Down-regulated or lower (51):
ADD3 ADM ADORA2B AHNAK2 ALOX5 ALOX5AP ARL4C AUTS2 BMP2 BTBD3 CA12 CADM1 CCN3 CHST1 CKLF COL1A2 CP CPE CTNND1 CXCL14 CXCL8 DDIT4 EREG ETS2 FCGBP
FST FZD7 HES1 IER3 IL1B LAMB1 LGALS3BP LOX LOXL2 MAGEA3 NFKBIA PEG10 PTGS1 SAMSN1 SCNN1A SDC4 SELENOP SLC39A8 SNAI2 SPARC SSBP2 SULF1 THBD TMEM230 TREM1
VEGFA
